Organism: Homo sapiens
Source: Harmonizome dataset CMAP Signatures of Differentially Expressed Genes for Small Molecules
Set type: small molecule perturbation
Association: gene-small molecule associations by differential expression of gene following small molecule perturbation
Measurement: gene expression by microarray

Increased expression (98):
ZMAT4 SLC35E2A CTSS ZNF821 CROCCP3 PKNOX2 DSCC1 MAN1A1 GFOD3P CREBBP RAB6A WNT3 GNAQ NOX4 DOCK6 INCENP MC2R ETV1 AP4E1 TMPRSS11D VAC14 DEPDC5 SLC7A8 VPS45 GNA15
SLC18A2 RETN LINC00115 JUND TTC9 DSCAM LOC257152 LCOR ADGRB3 RB1 CFAP410 APAF1 AFDN TP53I11 TNFRSF11B ZC3H7B EYA4 CLTA PCSK6 SNTG1 TUBB7P PPP2R2B ARTN SFTPB ATN1
SOX10 HAB1 FRZB SLC5A3 MYO1F METTL16 SERPINA10 CAMKMT SLC4A7 OR2H2 PRDM14 NCOR2 ATF6B DOCK9 MC1R PRKCI IL6R IL1RN KLK3 PTGS1 AFF1 IL5RA SLCO2B1 LMO1 SCNN1A
CD53 MXRA5 SIGLEC6 GZMK LRCH4 SSX3 N4BP1 IGHA1 COL6A1 KITLG CLCA2 CCR8 NF1 MLC1 NEU3 DYRK1A CNKSR2 CYP3A7 ALOX5 WDR59 SP110 NR6A1 VAMP5

Decreased expression (100):
C1orf54 HCFC1 APOBEC2 NFKBIL1 INO80D SETD1A TINAGL1 ZNF611 LRRC15 SPOUT1 EGFL7 PHACTR4 ZNF426 LRRC37A3 PCDHGB5 IL24 KIAA0894 CLUHP3 PIP HOXB2 EPB41L5 PARD6A DGCR11 FZD8 GLB1L
ACSS3 MBTD1 PDK4 LMCD1 GUSBP3 SCUBE3 TNFSF15 ATP1A3 SUZ12P1 IFNA17 HSD17B8 PREX2 ZNF747 DAPP1 GMPR XPNPEP3 TRIM16 ERCC4 REM1 CGREF1 PRSS22 MACF1 BBC3 NAA80 ANXA10
B3GALT4 STXBP5L PRB3 NTNG1 FAAP24 NLGN1 CYP2J2 SERGEF JUNB SLC12A8 EPPK1 MEGF8 NIPAL2 ZNF264 HHAT ITIH2 FAABTP ATG10 TNFSF18 PPP1R14D MAP2 SLC9A7 CYTH3 NDP OSR2
RGL2 AKAP5 KRT4 SIRAL2 GRTP1 VGF SNORA21 ZNF652 H2AC15 SLC9A2 PMCHL1 CLSTN3 C1QTNF1 TMEM74B TRAIP NABP1 AURKC PRRG4 CCDC106 NR1H4 ALPK1 FSHB BATF3 GINS4 PRPH

Gene list: pramocaine-3811
